Myotonic Dystrophy 1 And 2 Markers In Human Skeletal Muscle E-D-7014
Homo sapiens, Enrichr library HDSigDB Human 2021

Set type: gene signatures collected for Huntington's disease research
Resource: https://www.hdinhd.org/

Genes (271):
CHD3, NEMF, TRIP11, DNM1L, UBE2I, VLDLR, POLK, SIK2, TENT5C, SUN1, SERPINB9, KMT2E, PLIN4, PHTF2, OSBPL2, NPR1, CNOT8, MSRB2, ZFR, BARD1, MMACHC, CDKN2AIP, POPDC1, RAP2A, FBXO40,
NUDT4, USP34, FRY, CALM3, NPHP1, KIF1B, UBE4B, LMAN1, UBE2G1, LRP1B, STRIP2, RBMX, BOD1L1, ATF7IP, SENP2, ESRRG, ZBTB4, CKB, PLA2G12A, DANCR, FBXL3, AHCYL2, PREPL, VPS13B, NCOA1,
ITGB6, MYO1C, DMAC2L, TMED5, SLFN5, H2AC18, LATS2, KIAA1217, IGF2R, PACSIN2, ZNF503, ANGPT1, MFN1, PTPN4, HACD1, SEMA3C, BPNT2, LRP12, TNPO1, GAB1, CLIP4, TMEM47, ARFGEF2, UBE3C, MYLK3,
SECISBP2L, MID1, EEA1, USP38, CDC42BPA, DBP, TRMT1L, SESTD1, KCNJ12, PKIA, PPP2R1B, STEAP3, ADCY2, EML5, GPD1L, SLC38A2, SERBP1, RAB33B, PSME4, QKI, ZNF644, DTNA, CYB5R1, MTHFD1, EIF5B,
NLN, FAM220A, WDR26, SORT1, PMP22, TNIK, SNX20, TOR3A, SNX19, HIPK3, CNBP, ATP1B4, TFDP2, WDR48, PFKFB2, DST, KLF12, CCPG1, CPNE2, FSD1L, RALGAPA2, ZNF706, SLAIN2, BCL2L13, ROCK2,
RNFT1, KHSRP, RCOR3, GAK, AKAP1, ADCY1, SPIRE1, OPA1, CAVIN1, CEP85, PCM1, NFIC, PRRC2C, SCN2B, ABHD14B, PYGO1, MTMR1, SEC61A1, CFL2, ASXL1, CTSB, PDE11A, KCNJ18, MET, CAMSAP1,
GRPEL2, HSPH1, TRAK1, SUPT20H, CHD9, SCYL2, MTUS1, SSH2, DNAJB2, EFCAB14, PDE4DIP, ARPP21, TIA1, DTNBP1, AR, PPP2R3A, PLN, PCYT1A, MAOB, GLE1, CAP2, RBFOX1, STT3B, NXPE3, NIPBL,
TMEM65, MOSPD1, MGME1, SCRN3, GPT2, SON, RPS6KC1, ASB11, USP13, TECRL, KPNA4, MSI2, PRXL2A, CIMIP2B, LMOD3, MAP2K4, MIMS2, L2HGDH, SMARCC1, H2AC19, PDP1, SAR1B, CLCN4, LRRC39, NFATC1,
FAM220BP, MRPL19, DBT, ACER3, EMP2, ANAPC1, MPP7, FHOD1, TUBGCP5, RAB10, RSPO3, TFE3, SYNPO, MAN1A2, MCCC2, CBFB, AMOTL1, USP15, ZRANB1, KBTBD2, PAPOLA, NEK1, ATP2A2, CDK8, WBP4,
TLN1, DMPK, PPP3CB, PIP4K2B, FILIP1L, OXCT1, ABCC9, ANKH, RNF144B, HSPB3, BTBD1, SMCHD1, EGF, EMC3, ATRX, CWF19L2, ARHGEF4, COLQ, IL17D, GOPC, PLXNC1, RANBP9, UBE3A, ARFGEF1, ABRAXAS2,
DNAJC12, CHRNA1, MALAT1, FOXN3, NDUFAF7, PDLIM5, LIG4, KANSL1L, SKI, IDE, MTHFD2L, ERMP1, SP1, RC3H2, CLASP2, SOS1, PPP6C, NUP37, MACF1, SLC25A46, IFT81
